Bezafibrate-100 mg/kg in Corn Oil-Rat-Kidney-0.25d
Rattus norvegicus, Enrichr library DrugMatrix

Set type: genes differentially expressed in rat or human cells and tissues after a compound
Resource: https://ntp.niehs.nih.gov/drugmatrix/

Up-regulated or higher (334):
Abca2, Abhd14b, Abhd17c, Acaa1b, Acaa2, Acox1, Acsl3, Acsm2, Adipor2, Adora3, Adtrp, Agxt2, Akap4, Akr1a1, Akr7a3, Alad, Aldh16a1, Anp32e, Anxa1, Apcs, Apoe, Aqp7, Arid2, Arl8a, Atp5mc3,
Atp5pb, Atp6ap2, Atp6v0b, Atp6v0e2, Babam2, Banf1, Bcas2, Bckdhb, Bdh2, Bend5, Bkgd, Bles03, Bri3, Btf3, Bzw1, C1qbp, C1qc, Calml4, Capn15, Cbr4, Ccs, Cd63, Cd74, Cdc42, Cdk20,
Ces1c, Chst10, Churc1, Ciao2b, Ciapin1, Cideb, Cisd1, Clns1a, Cltrn, Cmbl, Cnppd1, Coa4, Cops4, Cops9, Cox14, Cox7b, Cpq, Cpt1a, Crym, Cryz, Cth, Ctsh, Cxcl12, Cyb5a, Cyp4a8,
Dapk1, Dcn, Dcxr, Ddx24, Ddx6, Decr1, Dhrs1, Dhrs11, Dio1, Dmac1, Dpm2, Dpp7, Dpys, Dram2, Dusp7, Echdc2, Eci3, Eef1b2, Ehhadh, Eif2b4, Eif4g2, Eln, Epcam, Ephx2, Eps8l2,
Faap24, Fahd1, Fam98a, Farsb, Fbxo9, Fcf1, Fcgrt, Fh, Fmo1, Fn3k, Folr1, Fos, Fundc1, Fxyd2, G0s2, Gadd45gip1, Glmp, Glod5, Glyatl2, Gnmt, Golga7, Gpx3, Grhpr, Gstm1, Gsta3, Gstp1,
Gstt3, Guk1, H1f0, Hacl1, Hadh, Hadhb, Higd2a, Hmga2, Hoga1, Hrg, Hsbp1, Hspa8, Hspe1, Iah1, Ibsp, Idh3g, Inhbe, Inmt, Ivns1abp, Jagn1, Kcna2, Kgd4, Kiaa1191, Kifc1, Krt7,
Kynu, Lage3, Lamtor1, Lamtor2, Laptm4b, Ldha, Lman1, LOC302085, Ltbp4, Lypla2, Maf, Mat2b, Mcee, Mcrip2, Med1, Mgat3, Mgll, Micos10, Mlycd, Mmp2, Mrfap1, Mrpl15, Mrpl17, Mrpl28, Mrps23,
Mrps24, Mrps25, Mrps31, Mrps33, Mrps7, Msl2, Mterf4, Nat8f3, Ndufaf8, Ndufb11, Ndufb5, Ndufs7, Neurl2, Nfib, Nipsnap1, Nit1, Nlgn2, Nlrp6, Nme3, Nptxr, Nr1h4, Nubp1, Nudt16l1, Numa1, Odc1,
Pacsin2, Pah, Papss1, Parl, Pbld1, Pccb, Pde6d, Pdk4, Pdrg1, Pecr, Pex11a, Pfdn1, Pgam1, Pgcka1, Phb2, Phpt1, Pkig, Pklr, Plpbp, Plpp3, Pmp22, Pole4, Polr2c, Polr2g, Popdc2,
Ppa1, Ppargc1a, Ppp1ca, Ppp2r1b, Ppp3ca, Prcc, Prdx2, Prodh2, Prss8, Psma4, Psma6, Psmb7, Psmc5, Psmd4, Psme1, Psph, Pttg1ip, Pxmp4, Rab11b, Rarres2, Rbp1, Rbpms2, Ren, Rere, RGD1561181,
RGD1564906, RGD1565157, Rheb, Rhoc, Rpl23, Rpl39, Rpl6, Rps20, Rps3a, Rraga, RT1-Da, S100a1, S100a16, Scn4a, Scnm1, Sdhb, Sdhd, Selenbp1, Sert1, Slc17a5, Slc22a12, Slc22a5, Slc25a20, Slc25a25, Slc25a3,
Slc25a30, Slc25a33, Slc29a3, Slc31a2, Slc35b3, Slc3a1, Slc3a2, Slc6a18, Slc7a7, Smagp, Smndc1, Snx3, Ssna1, St3gal5, St3gal6, Sub1, Dst, Tacr1, Tbca, Tceal9, Tent4b, Thada, Thap3, Thap4, Thnsl2,
Timm13, Timm21, Timm23, Tmem14c, Tmem256, Tmem50a, Tmem82, Tmlhe, Tmt1a, Tns1, Tomm22, Tor1aip1, Tpp1, Tprg1l, Trappc1, Triobp, Tsc22d4, Tspan12, Ttc13, Tuba1b, Txn1, Txnip, Tyrobp, Ubl4a, Ufsp2,
Ugdh, Vnn1, Vps29, Xylb, Yipf1, Ywhah, Zfp36l2, Zfp746

Down-regulated or lower (266):
Mif, Park7, Ndufv2, Hdip1, Atp1b1, Uqcrc2, Ahcy, Ninj1, Mgp, Rps15, Immt, Selenof, Tgoln2, Eif5, Pgap6, Atp5f1c, Slc22a18, Rpl10, Pmpca, Serpini2, Tmem150a, Cdh1, Dstn, Ldhal1, Nme2,
Smtnl2, Bsg, Arl6ip5, Sft2d2, Cdv3l1, Atp6v1a, Pdia3, Psma5, Atp6v1h, Fth1, Mgmt, Atp5f1a, Fbxw5, Slc25a4, Prph, Fbxl5, Prdx1, Ubl3, Dnaja2, Kank1, Tollip, Psmb4, G6pc1, Fmo3, Atp5mc1,
Rps11, Fahd2a, Slc22a1, Abhd8, Spp1, Aldh6a1, Mier1, Aadat, Pcbp1, Slc19a1, Igfbp5, Hmgn1, C10h5orf15, Dpp4, Ndrg1, Hibadh, Cotl1, Id2, Lyz2, Aifm1, Pck1, Cyp2e1, Zfp354a, Chpt1, Acsl4,
Zeb1, Gclc, Atp5f1d, Fhl1, UGT1A6, Ak2, Son, Ppp2cb, Ash2l, Lypla1, Pgrmc1, Ggh, Emc3, Zc3h15-ps3, Ybx3, Gclm, Defb1, Wsb2, Tsc22d1, Upb1, Shmt2, Nrep, Pxmp2, Gsr, Itgb1,
Arl2bp, Sorbs1, Fbp1, Ndufs6, Rpl12, Fyttd1, Ube2b, Pgk1, Trappc2, Ndfip1, Abi1, Acss2, Nisch, Chchd4, Emc10, Sult1a1, Bex3, Rbm8a, Srrm2, Rps8, Gsta2, Hao2, Wdr13, Dync1li2, Psmd12,
Gabarap, Tspan3, Slco1a8, Irf2bpl, Pitrm1, Coa5, Aif1, Rpsa, Psmc2, Arf4, Gnb1, Uba2, Slc7a12, Ythdf1, Ndufs2, Ezr, Rnasek, Cpeb4, Rbbp6, Rida, Anapc5, Nptn, Hnrnpm, Snrpb, Ybx1,
Vegfa, Ndufb8, Tff3, Uqcrh, Sccpdh, Eif3g, Rhcg, HIAT1, Cul3, Gal, Acadm, Ipmk, Canx, Calb1, Rin2, Ankrd13c, Paxx, Rtl8a, Rfk, Psat1, Espn, Pcca, Ivd, Slc25a10, Rab29,
Nfe2l2, Fbl, Hmgb1, Ubqln1, Sdcbp, Rab5if, Slc22a2, Stmn1, Cstb, Timm10, Tcp1, Acyp1, Dpagt1, Slc30a9, Cryab, Akr1b1, Apoo, Rpl35a, Atp5mf, Lrpap1, Rpl29, Eps8, Myh9, Ewsr1, Ywhae,
Zfp36l1, Ccdc47, Tmem248, Mgat4b, Kdelr2, Tpt1, Ip6k1, Tln2, As3mt, Nnt, Msrb1, Sult1c2a, Sparc, Abcb10, Sptbn1, Hspa5, Terf2ip, Glul, Sec23b, Selenop, Cltc, Rps17, Pnrc1, Lrp2, Vamp4,
Qki, Tm9sf2, Rps7-ps20, Ednrb, Slc38a2, Clta, Bnip3l, Ctsl, Ghdc, Gadd45a, Mxd4, Dnpep, Etnk1, Mpp1, Rps5, Cycs, Srsf11, Comt, Arl8b, Enpep, Anpep, Nudt4, Txndc12, Ppp2ca, Pts,
Rps6, Hk1, Zfp638, Umod, Mtss1, Mgst1, Tomm20, Sypl1, Etfb, Acat1, Mfn2, Mrps35, Asic3, Ccn2, C13h1orf116, Rpl32
